Organism: Rattus norvegicus
Source: Enrichr library DrugMatrix
Set type: genes differentially expressed in rat or human cells and tissues after a compound
Resource: https://ntp.niehs.nih.gov/drugmatrix/

Up-regulated or higher (280):
Pex11a, Cfi, Enc1, Slc25a33, Selenbp1, Abcb11, Bud23, Ube2b, Cmbl, Psat1, Cyp1a1, Pdia3, Gstm1, Gsta3, Gstp1, Tsku, Pdia4, Ivns1abp, Bsg, Rras2, Ephx1, Hmgcr, Eef1b2, Acly, Atp5f1a, Acsl4,
Acaa2, Akr1c14, Nek7, Stard10, Clpx, Rcl1, Clp1, Rps17, Fth1, Tprg1l, Srxn1, Mvk, Creld2, Lurap1l, Nrbp2, Esd, Eif2s1, Eif3h, Tmem9b, Cdo1, Desi2, Ugdh, Mdh2, Nop9, Atp5mc3,
Ndufb10, Uox, A2m, Grpel1, Acox1, Gclm, Akr1a1, Csad, Nedd4l, Acaa1b, Adh1c, Yrdc, Fam111a, Rab5if, Emc3, Cebpd, Cyb5b, Dhdds, Urod, Ppcs, Sdc2, C5l1, Slc38a2, Tmem38b, Eif2s2,
Tat, Txnip, Ugt2b15, Hoga1, Psmd5, Afg3l2, Idi1, Os9, Cyp2e1, Vdac2, Ftcd, Gbe1, Vmp1, Swi5, Stradb, Psme3, Mxd4, Ip6k2, Tfrc, Hspb8, Rsl1d1, Psph, Tmem150a, Fgb, Marchf6,
Higd2a, Fmo3, Bckdhb, Ppa1, Adm, Stap2, Apoa2, Hadh, Rnasek, Gsr, Rmnd5a, Ndufa5, Wbp1l, Slc37a4, Atp6v1h, Acss2, Ece1, Cyp1a2, Gsta2, Degs1, Apoc1, Tmed9, Rps6, Rps11, RGD1565157,
Psma6, Prkar2a, Ubl4a, Stat3, Etf1, Cyb5a, Sec22b, Prdx1, Retreg1, Jagn1, Rnf8, Srm, Ube3c, Orm1, Prkci, Dynll2, Taldo1, Psma5, Hspa5, Ccn2, Zdhhc16, Sars1, Atad3a, Ip6k1, Ccdc92,
Mrpl41, Pnpla2, Epb41l5, Aox1, Guk1, Zfp541, HSD3B, Emc6, Tob2, Ralgps2, Ppp2ca, Ccdc47, Tardbp, Cpd, Alas1, Cyp2f4, Ptcd3, Eif3g, Mvd, G6pd, Rnf10, Dnajc3, Pbld1, Sigmar1, Dazap1,
Srsf5, Ube2g2, Aldh3a2, Hmgn3, Yars1, Abhd2, Cisd1, Psmd3, Depp1, Creg1, Sub1, Dhrs3, Itpa, Larp4b, Reep6, Sult1a1, Manf, HIAT1, Uqcrh, Gk, Sar1b, Hacl1, Echs1, Comt, Sorbs1,
Sdf4, Rad23b, Nqo1, Fabp7, Ahcy, Slc38a4, Gnmt, Hmox1, Uggt1, Gamt, Psmc4, LOC679725, Slc4a4, Selenoi, Ciapin1, Mtss1, Stbd1, Pfkfb1, Slc27a2, Nit1, Pcsk6, Pkdcc, Rps15, Abcc2, Hrg,
Rnase4, Gjb1, Rpl29, Apoa5, Atp5f1c, C18h18orf32, Pah, Fetub, Mtor, Smim14, Smpd1, Atp5mc1, Chac1, Ipo7, Defb1, Fem1b, Hp, Dlc1, Fbxo9, Acadvl, Vim, Rdh16, Olig1, Isyna1, B3galnt1,
Dpp4, Micos10, Cdc50a, Eci3, Lgals3, Rbm3, Cp, Ppp1r3c, Mgst1, Vegfa, Glyatl2, Pgrmc1, Rpl39, Kgd4, Cyp51, Cth, Cyp2c22, Ssna1, Tst, Tmem50b, Ldhal1, Map2k5, C9h2orf69, Akr7a3, Rab11fip5,
Ppp3r1, Fmo5, Kdelr2, Herpud1

Down-regulated or lower (320):
Acta1 Acta2 Adi1 Adora2b Adora3 Adtrp Agrn Akr1b15 Alad Alcam Anapc15 Anp32a Anpep Anxa5 Ap3m1 Apcs Apoe Araf Arf4 Arl6ip5 Asgr1 Atosb Atp5mc2 Atp6v1f Babam2
Bcap31 Bmp1 Bri3 Bzw1 C13h1orf115 C17h6orf62-ps1 C2 C4bpb C9 Ca3 Calm2 Carhsp1 Casp4 Cavin3 Cbr4 Ccl2 Cd1d1 Cd276 Cd63 Cd74 Cdc42 Cdh1 Cdh17 Cdv3l1 Cfl1
Chmp5 Churc1 Cib1 Clu Cnih4 Cnn2 Cnn3 Cnppd1 Cops4 Cops9 Cr1l Csrp1 Cstb Ctsf Cxcl1 Cxcl11 Cxcl16 Cxcl9 Cyb561 Cyp26b1 Cyp2c11 Cyp2c6 Cyp4f6 Dars1 Dcakd
Dennd5a Dio3 Dnpep Dsp Dusp3 Dync1i2 Dync1li2 Dynll1 Ebpl Ehd1 Eif5 F10 Fabp1 Fads1 Fbxo7 Fbxw5 Fcgrt Fermt2 Fhl2 Fkbp11 Fkbp1a Flna Fundc1 Gabarap Gadd45a
Glmp Glod4 Glul Golga7 Gpnmb Grn Hcfc1r1 Helz2 Hikeshi Hmg20b Hmgn1 Hnrnpk Hprt1 Hsd17b6 Hsd3b7 Hspa8 Id3 Ilk Insig2 Irf1 Irf7 Itih3 Itih4 Jup Kcna2
Khk Klf6 Kmt5a Lamp1 Lamtor2 Ldha Ldhd Lgals3bp Lias Litaf Lmbrd1 LOC100125365 LOC100910973 LOC120101643 Lsr Lypla2 Lyplal1 Macroh2a1 Manba Map2k1 Mapk6 Mfge8 Mgmt Mkln1 Mogs
Mrpl43 Mrps18b Mrps23 Mrps35 Mrps5 Mtarc2 Mtpn Myadm Myh9 Nap1l4 Ndrg1 Nedd8 Nfe2l2 Ninj1 Nlgn2 Nme2 Npc2 Npm1 Nptxr Nrep Nudt18 Nupr1 P4ha2 Pabir1 Pck1
Pdcl3 Pdlim1 Pdlim5 Pecr Pelo Perp Pfdn1 Pgam1 Pgap2 Pgap6 Pgk1 Pgls Phlda3 Plaat3 Plat Plcg1 Plin3 Plpp2 Pnrc1 Ppdpf Ppfibp1 Ppp2cb Prdx4 Prelid1 Psmb10
Psmb9 Psmd4 Psme1 Psme2 Pts Pttg1ip Puf60 Rab11a Rack1 Ran Rarres2 Rbbp7 Rbis Rbp1 Rela RGD1564906 Rhoc Rhog Rnaset2 Rnf128 Rnh1 Rnls Rpl10a Rpl23 Rpl32
Rps19 Rps20 Rps5 Rps8 Rpsa Rras Rsad2 S100a16 Sdcbp Sdhb Sec11a Selenoh Selenop Selenow Serbp1 Serp1 Serpina10 Serpina3c Serpina3m Serpina3n Serpinb9 Sert1 Sf3b2 Sft2d2 Sh3bgr
Skap2 Slc22a1 Slc22a18 Slc2a1 Slc31a2 Slc3a2 Smad5 Smox Sms Snrnp27 Snw1 Snx3 Sod2 Sox4 Spp2 Sptbn1 Srd5a1 Stmn1 Suclg1 Sult1e1 Tagln Tagln2 Tap1 Tceal8 Tceal9
Tcp1 Tecpr1 Tent2 Tes Tgif1 Tgm2 Timcc Timm13 Tjp2 Tln1 Tm4sf4 Tmed10 Tmem176a Tmem256 Tnfrsf9 Tpm4 Tpt1 Trim27 Tsc22d1 Tsen34 Tspan31 Ttyh3 Tuba1b Tubb5 Txn1
Uap1l1 Ube2l6 Ube2r2 Ugp2 UGT1A6 Urah Usp18 Usp3 Vdac3 Vps25 Vps9d1 Wdr1 Wsb2 Xpo7 Ybx1 Ythdf3 Ywhah Zfp219 Zfp36l1 Znrf1

Gene set: Sulindac-750 uM in DMSO-Rat-Primary rat hepatocytes-0.67d
